Organism: Homo sapiens
Source: Harmonizome dataset LINCS L1000 CMAP Chemical Perturbation Consensus Signatures
Set type: small molecule perturbation
Association: gene-small molecule associations by differential expression of gene following small molecule perturbation
Measurement: gene expression by L1000 assay

Increased expression (207):
NUP54, TMEM106B, CBX3, DPY19L4, SNRPD1, TIA1, HMGB2, GNG10, RMDN1, LYPLA1, ZC2HC1A, C1D, FASTKD3, TOP2A, TIPRL, FPGT, GINS1, TMBIM4, C1orf174, LACTB2, ERH, NSL1, DEK, SNRPG, NUP42,
AGGF1, CAPZA2, AZF1, TRMT61B, SLC25A24, ZMYM1, PROX1, ACTL6A, KLF5, SLC25A32, PCNP, PSMC6, TMX1, NIF3L1, RFC4, HMGXB4, GREM2, NHLRC2, NEK7, HPF1, ENY2, UBE2W, KLF3-AS1, MAD2L1, TCF21,
ATF1, TCEAL1, GINS2, CMC2, NTAQ1, MTCL2, CORO2A, EXOSC9, ECT2, NDUFA5, WSB1, PKN2, NUP37, SDHC, GPSM2, CDKN2AIP, EBAG9, G0S2, ADH5, OSGEPL1, PCNA, MYL12B, TPM1, FPGS, AP5M1,
STXBP3, CLDN5, ZWINT, ARPC1B, ANAPC10, HNF4A, HAT1, CDKN3, GMFB, H2AZ1, DNAJC24, KRIT1, LSM6, GLS, ACTR10, NEMF, HMGN4, METAP1, STAM2, RAD21, RMI1, HSD11B1, NDUFB5, PBK, PPP1CB,
CLASRP, HAUS4, GTF2H3, RNF138, HOXA10, CCNB2, TNFRSF8, TSPAN5, RDH14, PRPS2, FGF5, TFAM, SREK1IP1, LIN7C, PAK1IP1, RPA3, MPG, TMA16, ZNF136, TMEM168, SPAG16, SEC23A, CCDC90B, PTRH2, DENR,
SYNJ2BP, FAAP24, ZNF226, SELENOF, GPM6A, F2RL3, COMMD8, MAGOHB, MTERF3, CDKN2C, CKS1B, GEMIN2, PRELID3B, CCDC85B, ADAM9, UBA2, SMARCE1, SLC15A1, PKD1L1-AS1, USP14, PDSS2, THOC7, FZD6, SCG5, NUDT6,
AP1AR, ORC4, DCK, BOLA1, CLSPN, MRS2, MTMR6, STAG2, TMEM223, CDK1, SNX2, ZNF12, LSM8, TRIAP1, COXFA4, SUB1, B3GALT2, AIMP1, DCLRE1A, LYRM2, VPS4B, BCAP29, ADSS2, HEMK2, POP4,
DUSP11, CDH17, HSD17B11, KLHL27, SEPTIN7, NAB1, PSMA6, EXOG, MARCHF1, ZNF248, NME6, NCKAP1, RNF170, TMEM11, EXOSC8, ESF1, TMEM267, ATP5PB, NUCKS1, ERI2, SOCS5, NXT1, ATRAID, AQP9, MRPS28,
H1-10, DECR1, CTBS, TRAPPC3, UEVLD, BUB3, CLDN7

Decreased expression (215):
IQGAP1, ADIPOR2, HYOU1, PPME1, HLA-B, CS, SLC7A1, MLEC, KLHL21, UBR4, BAG3, COPG1, AARS1, HLA-C, GYS1, TRIP12, HLA-F, RACK1, WNK1, DYNC1H1, ZC3HAV1, SEMA4A, HSPA1L, RNF10, HSPB1,
UBAP2, ORC1, RRP1B, CD74, PCNT, ZNF609, VCP, MAN2B2, SPTAN1, AATF, DHX57, AFF1, OSBP, CYLD, IRGQ, FYCO1, NPLOC4, CHD7, SYNE3, ATF7IP, HLA-E, KIF13B, MAP4, HUWE1, PLEKHO2,
GLA, MKNK2, ARID3B, HLA-A, HOMER2, HLA-DQA1, ZNF473, ISG20, BRPF1, PGD, C22orf46P, LY9, XBP1, CRY2, HSPH1, TULP4, P4HA2, HSPB8, PRPF8, SORBS1, ATG13, DOCK2, HSPA6, RNF2, EIF4B,
RPAP1, CYP26A1, DUSP14, ARF1, LRRC59, DDX27, FTSJ3, CD27, SRPRA, CRTC3, ZBTB40, CNOT1, ARMH3, QDPR, ACLY, SEC31A, GLI3, ZNF106, AP3D1, BAMBI, SOD1, NOP53, FAF2, SEC16A, ALPK3,
KRT75, PRRC2B, MARS1, NFE2L1, GRK4, AP3B2, ELMO1, MBOAT7, ATP5F1B, PIP4K2A, XPO7, ZBTB39, WBP1L, FAM117A, PDCD11, WIZ, YARS1, HDLBP, CLTB, BCL9, ADAR, KRT76, MYH6, SAP18, TSC1,
NPIPA1, NOL9, HSP90AB1, KDM5A, MARK4, PSEN2, DNAJB1, CAMSAP1, EEF2, TAPBP, NPC1, TTC39A, PLAA, BIN2, GPATCH8, FLT1, MCM3AP, PKD1P1, HSPA4, PRDM1, ASCC2, KMT2A, RELA, PITRM1, ACACA,
ENTREP3, LARP1, SLC47A1, OR12D2, ACVR1B, BAG6, ECPAS, PEX5, C2CD3, RAPGEF2, RNF123, NQO2, GNRH1, MTOR, AKR1B1, CLK3, ZNF574, SIK1, KCNAB2, ATF7IP2, FLT3, CDK2AP2, ADGRG1, KAT7, HARS1,
TNF, PRKD2, JAK1, BACH2, BTNL2, TADA2A, EPRS1, ARHGEF6, ESYT1, USP9X, CCT3, PTOV1, ATP2A2, RUSC1, SLC38A10, GRB10, KLHL18, ARHGAP17, MEN1, HNRNPA1, TPP1, STX3, TFE3, PRDX6, UNC119B,
CTRL, PITPNC1, GPRASP1, GJC1, SND1, SMG5, GCN1, ZNF384, IK, LTA4H, ZFAND5, PAIP2B, TAP1, NRDC, PTPN1

Set: BRD-K52532740
